Organism: Mus musculus
Source: Enrichr library RNAseq Automatic GEO Signatures Mouse
Set type: genes differentially expressed between conditions of a GEO RNA-seq study

Up-regulated or higher (250):
AB124611 Abcg3 Abhd15 Abi3 Acsf2 Adam22 Adam3 Adgre4 Adgre5 Agrn Aif1 Prg3 Amd2 Amz1 Hap1 Apol9a Apol9b Arap3 Arhgap25 Arhgap27 Armcx6 Asb13 Asb2 Atp10d AW011738
Axl Bank1 BC035044 BC147527 Bend6 Bin2 C130050O18Rik Calhm6 Camkk1 Card11 Casp12 Casp4 Ccnd2 Ccr1 Cd244a Cd300a Cd300e Cd300ld2 Cd300ld5 Cd38 Cd79b Cd86 Cdc42ep2 Chst10 Ciita
Clcf1 Clec4a1 Clec4b1 Clec4n Csnk1e Cx3cr1 Cxcl14 Cyfip2 Cyria Cytip Daxx Dgkg Dnah2 Dnase1l3 Dst Enpp4 Epha2 Epm2a Ets1 F830016B08Rik Fam107b Fam131a Fcgr4 Fhod1 Fut7
Gadd45g Gadl1 Galnt3 Gbp10 Gbp2 Gbp3 Gbp5 Gbp6 Gbp7 Gbp8 Gbp9 Ggt5 Gm13238 Gm17334 Gm18303 Gm44503 Gm5970 Gm6034 Gm6104 Gm614 Gngt2 Gpr18 Grk3 Gvin-ps2 H2-DMa
H2-DMb1 H2-DMb2 H2-K1 H2-M3 H2-Oa H2-Q4 H2-Q6 H2-Q7 H2-T10 Hck Heg1 Hes1 Hfe Htr1b I830077J02Rik Ifi208 Ifi47 Iigp1 Iigp1c Il10ra Il27 Inpp5j Irak2 Irf1 Irgm2
Isg15 Itga9 Itln1 Kcnj10 Kdm6b Klrk1 Lcp2 Limd2 Lpar6 Lpcat2 Lsamp Lst1 Ltb Ly6e Mapkapk3 Marchf1 Mdm4-ps Mical1 Mmp13 Ms4a4a Ms4a6b Ms4a6c Mtcl2 Mx1 Nckap5l
Nectin3 Nectin4 Neurl3 Nod1 Nxpe1-ps Oas1b Oas1g P2ry13 Paox Parp8 Parvg Pde1b Pde4b Pgcka1 Pik3ap1 Pilra Pilrb1 Pilrb2 Pla2g15 Plaat3 Plbd1 Pmaip1 Pmm1 Pou2f2 Ppp1r9a
Prtn3 Psmb8 Ptgs1 Pvrig Pxdc1 Rab20 Rap1gap2 Rassf5 Rcbtb2 Rhod Rhoh Rims3 Rpl30-ps9 Rubcnl Runx3 Rxra Scel Scimp Sectm1a Sema4b Sema6d Sla Serpina10 Spic Sh2d1b1
Sh2d2a Siglece Skint3 Slain1 Slc39a4 Slc40a1 Slc43a1 Slc44a2 Smad3 Snn Sorl1 Spata13 St3gal6 Ston2 Tagap Tap1 Tasl2 Tbc1d8 Tgtp1 Tgtp2 Themis2 Tle1 Tlr9 Tmem156 Tmem176a
Tmem176b Tmem268 Tmem51 Tmem86a Trafd1 Treml4 Trf Trim30b Trim30c Trim30d Trpm2 Unc5c Usp12 Vav2 Vcam1 Vgll4 Vldlr Vnn3 Vps37b Wdr72 Zbp1 Zdhhc18 Zfp334 Zfp36l1 Zfyve9

Down-regulated or lower (250):
AA414768, Adamts1, Adgrl2, Adhfe1, Adk, Adss1, Ahnak, Ahnak2, Alox5, Amotl1, Anpep, Anxa2, Ap2m1-ps, Aph1c, Arfgef3, Arhgap28, Atp6v0a1, B3gnt3, Bag2, Bambi, Bcar3, Bhlhe41, Bik, Bst1, C1qtnf6,
Ca5b, Cacna1a, Cadps, Capn2, Cass4, Cavin1, Cblb, Cbr2, Ccl2, Ccl7, Ccl9, Ccsap, Cd14, Cd37, Cdk15, Cdk20, Cdr2, Cep19, Cep78, Cfh, Chrm3, Clec4d, Col4a5, Cpe, Cpne8,
Crip1, Ctsl, Dennd4c, Dnajc10, Dner, Dnmt3l, Edil3, Efr3b, Ehhadh, Emp1, Emp2, Enpp1, Epb41l1, Epb41l5, Epn2, Eps8, Etv1, Eya1, Fabp3, Fabp4, Fabp5, Fads3, Fam78b, Fat3, Fbxl2,
Fgfr1, Fhod3, Flrt2, Folr2, Fsd1l, Ftl1-ps1, Galnt9, Gask1b, Gchfr, Gk, Gm10259, Gm10481, Gm10693, Gm14295, Gm14418, GM14548, Gm15703, Gm16332, Gm42674, Gm6828, Gpat3, Gpnmb, Gprc5b, Gstm2, Hal,
Hmga2, Hmgb3, Hmox1, Hsd17b7, Hyal1, Ica1l, Ighv1-4, Inf2, Kif16b, Kif5a, Kitl, Klf4, Klf8, Lamc1, Layn, Lilra6, Lipn, Lmna, Lpar2, Lpar4, Lrp8, Lrrc8b, Lrrc8c, Lyz2, Lyzl4,
Maoa, Mapk11, Mfhas1, Mpzl1, Mrpl19, Mtfr2, Mtss1, Nanos1, Neo1, Nes, Nkain1, Nol3, Nostrin, Npdc1, Npl, Nptx1, Npy, Nrap, Nrcam, Ociad2, Osbpl10, Otud7b, P2ry1, Padi4, Papss2,
Parvb, Pcdh7, Pcdhga3, Pcdhgc3, Pcp4l1, Pcsk1, Penk, Pigx, Pira13, Pla2g2e, Pla2g5, Plec, Plekhh2, Plin2, Plod2, Plp2, Pltp, Ppm1e, Prnp, Prrg1, Ptger2, Ptgr1, Ptk2, Pmp22, Qpct,
Rasgrp3, Rbpj, Rbpj-ps3, Rdh11, Reps2, Rgs18, Rgs7bp, Rgsl1, Rnase4, Rnf128, Rpl6l, Rpl9-ps6, Rps12-ps9, Ryk, S100a10, S100a4, S100a6, Cd36, Serpinb6a, Sgms1, Spp1, Shc2, Slc18b1, Slc24a3, Slc24a5,
Slc25a13, Slc25a24, Slc27a1, Slc28a2, Lat2, Sncaip, Sncg, Snx27, Spaca6, Spry3, Sptbn1, Sptssa, Stard8, Steap3, Stxbp5, Sv2a, Syn1, Taf9b, Tbc1d30, Me1, Tenm4, Tfrc, Thbd, Tiam1, Timp2,
Tln2, Tmed2b, Tmem117, Tmem41b, Tmlhe, Tmsb10, Tmtc2, Tnfrsf23, Tnk2, Tpbg, Tpbgl, Tpm4, Ttc12, Tuba1a, Tubb2b, Tubb4a, Txlnb, Ube2e2, Uchl1, Vangl1, Vangl2, Vash2, Vezt, Vim, Wdr91

Gene list: Genome-Wide Transcriptional Regulation Rbp-J GSE53218 1
Study: GSE53218
